Organism: Homo sapiens
Source: CM4AI KOLF21J CRISPRi Gene Perturbation Atlas, Harmonizome

Up-regulated genes (218):
MS4A6E, MTF1, PCDHB6, SLC22A7, RABGGTA, OTUD6A, MRC1, COXFA4L2, SPMIP7, GMFG, SPATA31F1, SLC10A3, VAX1, UNC45B, POLA1, HES2, DTHD1, NYAP2, WDR38, OR52N2, CLEC12A, SPNS3, SYCP1, SMCO3, EDDM13,
NPIPB8, ANKRD61, IMPG1, TRIM55, LRTM2, MAN2A1, ZNF593OS, SLIRP, TRPC5OS, CDKN2A, HTRA4, NNMT, VCX3B, PTPRH, LYL1, CHRNA6, PRSS21, ATP6V0D2, YIPF7, OCM2, ALKAL1, STAP1, LRRK2, SPINK13, TSPYL1,
ECI1, RBM24, TAFA5, NLRP5, CPLANE2, GCGR, PNO1, CD244, CLTA, RGPD4, HNF1B, TRPV5, TMEM238L, STX5, GOLGA8R, JUND, NPY1R, MAGEA4, KCNA5, ALX4, TRIM50, ITGA8, EFCC1, TTC9C, GJB4,
GREP1, PRND, PTGFR, TG, ATP5MG, RAG2, LITAFD, SLC39A12, TYR, CCL5, PHF24, SLITRK5, HLF, OXT, CKS2, WDR18, NAT14, DNAAF1, CEND1, TRIM29, CIST1, SH3BP2, MT1HL1, SLC30A2, MUC13,
DAO, CELA2A, ARR3, DRC11, MYH4, NIM1K, NTN5, HCFC1, TRADD, CD53, SLC35D3, CST1, TMEM184C, H3-3A, ARL14EPL, EXD1, SEPTIN4, C1QL3, CCL27, OLFM4, CD5L, PRSS57, CYP24A1, NHLH1, HLA-DQA2,
ETV7, POLR2L, RBBP8NL, BPIFC, NAPSA, H2AC19, SPDYC, SPINK6, ZNHIT2, EXOC3L1, CAMK2A, APLN, LTB, ZPBP, RFC1, NAT16, NPIPA3, PARK7, COQ4, CABP4, POTEI, MAGEA12, PXDNL, CD177, F5,
ANXA10, GPR179, TAS2R5, FLVCR2, SMIM26, RAET1G, VMO1, PMP2, ADGRG3, C22orf31, GATA2, TTC24, ITGAM, SLC25A5, CCDC196, TBATA, ZNF541, CNTF, OR51B5, MUCL1, HIGD1B, CAMK2N1, PSMF1, BCL2A1, CPLX4,
CEMP1, SCGB3A1, NDUFAF8, DEDD2, SLC36A3, TKTL1, S100A1, VSIG10L, ACKR5, SPO11, GPR35, TGM7, ODF1, PRR15L, TLR9, ARHGAP15, WFDC13, SHCBP1L, PLEKHB2, SLC28A3, WRAP73, GPR78, SMLR1, SLC9A5, TFAP2A,
DMAC2, PNPLA2, NR4A3, DCT, UGCG, TLE6, FFAR1, SLC2A2, PROS1, SIDT1, RPL24, UBALD2, SLC10A5, RBM8A, SH3TC1, CLEC14A, RACGAP1, CRYAA

Silenced gene: THAP4
